Organism: Homo sapiens
Source: Harmonizome dataset LINCS L1000 CMAP Signatures of Differentially Expressed Genes for Small Molecules
Set type: small molecule perturbation
Association: gene-small molecule associations by differential expression of gene following small molecule perturbation
Measurement: gene expression by L1000 assay

Increased expression (103):
LPAR6, WLS, COL1A1, TMT1A, FXYD5, FSD1, VSIG4, TFPI, RTN1, TXNIP, GLRX, COL4A5, ZFP36L1, CEBPA, NDRG1, DHRS7, TRD, CFD, PCK1, COL6A1, S100A8, MTSS1, RNF128, GYPC, ENO2,
TSPAN5, MAOA, FCGBP, ALDOB, ANGPTL4, 1060P11.3, SAT1, TIMP3, XIST, LMO3, LDOC1, AKAP12, SLC2A6, C1R, REEP1, SERPINE2, PON3, SCPEP1, PCSK1N, PERP, GNAS, ECM1, EFNA1, SERPING1, COLEC12,
HSPA6, LIMCH1, RNASE1, PLA2G2A, NCAM1, IGFBP6, RBP4, PLPP3, TMEM158, FOXO4, FHL1, F13A1, GAGE3, SOX9, TF, SERPINF1, SFRP1, HLA-B, PTN, CD163, NT5E, TRIM2, PYGL, PDE8B, IGF2BP3,
NELL2, STC1, VIM, LGALS1, ANXA1, DHRS3, DDIT4, TGFBI, GATM, ALDOC, PKIG, PLIN2, TMSB15A, MMD, FAM114A1, CD14, MT1X, S100A9, UBE2L6, PAM, PLAU, C3, CAMK2N1, PGM1, ST6GAL1,
PROCR, CPA3, TRDV3

Decreased expression (60):
ARL6IP1, CA12, CCNA2, CDC25A, CDK4, CEP55, CXCL13, DCPH1, DNAJA1, EBNA1BP2, EED, FAM30A, FASTKD3, FBXO11, IARS2, ICAM3, KIF14, KIF23, KIF2C, KLK10, LIG1, MAD2L1, MRPS30, MTHFD2, MYCBP,
MYO5C, NAT1, NAT10, NBN, NOLC1, NUP62, NUP98, ODC1, OXTR, PAK1IP1, PBK, PCNA, PNN, PPIF, PRPF4, PSMG1, PTDSS1, RPP25, RPS4Y1, RRP1B, SACM1L, SEH1L, SHLD2, SLC7A1, SMC2,
SPR, STC2, TARS1, TFAM, TOP2A, TSPYL5, VRK1, XBP1, XPO1, ZDHHC6

Set: BRD-K20000640_-666_MCF7_24.0_h_10.0_um
